CPC006 THP1 6H-BRD-K19295594-11.1
Homo sapiens, Enrichr library LINCS L1000 Chem Pert

Set type: genes differentially expressed after treatment with a drug or compound
Resource: https://clue.io/

Up-regulated or higher (72):
ABR ADCY2 ADH5 ADM AKT3 AKTIP AMIGO2 ANAPC5 ANXA2P1 ANXA2P2 APMAP ARHGAP28 ARHGEF18 ASRGL1 ATP2A3 ATP6V0C AURKA BAHCC1 BAP1 BBIP1 BTD C2CD5 C6orf62 CALHM2 CCDC81
CCDC91 CD7 CDC14B CDC40 CDH3 CDHR1 CHRNG CLPX CMAS CNOT3 CNOT8 CPSF7 CREB1 CYLD CYP3A43 DNASE2 DPT DYNC1LI2 EID1 ENPP1 ERLIN1 FBXL12 FOXM1 GRID2 GRM4
GYS1 H4C4 HDC HLA-DRA HUNK HUS1 IFI44L IFNA2 IL17RC KLHL26 KLK13 LSM14A MARS1 NR3C1 RAC2 SLC25A13 SLC27A3 TAF1D TCP10L TMEM230 TRIM13 UBQLN2

Down-regulated or lower (24):
- ACOT7 (acyl-CoA thioesterase 7)
- ADRB3 (adrenoceptor beta 3)
- AKR1C1 (aldo-keto reductase family 1 member C1)
- ANXA11 (annexin A11)
- ATF7IP (activating transcription factor 7 interacting protein)
- BSPRY (B-box and SPRY domain containing)
- CALD1 (caldesmon 1)
- CDKN2A (cyclin dependent kinase inhibitor 2A)
- CHIC2 (cysteine rich hydrophobic domain 2)
- CTSD (cathepsin D)
- CYP1A1 (cytochrome P450 family 1 subfamily A member 1)
- DAG1 (dystroglycan 1)
- DDR1 (discoidin domain receptor tyrosine kinase 1)
- DNAJC4 (DnaJ heat shock protein family (Hsp40) member C4)
- DRAM1 (DNA damage regulated autophagy modulator 1)
- DUSP4 (dual specificity phosphatase 4)
- EIF1 (eukaryotic translation initiation factor 1)
- HOXD10 (homeobox D10)
- MAPKAPK2 (MAPK activated protein kinase 2)
- NIPSNAP2 (nipsnap homolog 2)
- POLE2 (DNA polymerase epsilon 2, accessory subunit)
- RRP1B (ribosomal RNA processing 1B)
- SQOR (sulfide quinone oxidoreductase)
- TIAM1 (TIAM Rac1 associated GEF 1)
